# mianserin-1385

Organism: Homo sapiens
Source: Harmonizome dataset CMAP Signatures of Differentially Expressed Genes for Small Molecules
Set type: small molecule perturbation
Association: gene-small molecule associations by differential expression of gene following small molecule perturbation
Measurement: gene expression by microarray

Increased expression (98):
- ACP3 (acid phosphatase 3)
- ALKBH4 (alkB homolog 4, lysine demethylase)
- ANKRD12 (ankyrin repeat domain 12)
- ANXA11 (annexin A11)
- ARID4A (AT-rich interaction domain 4A)
- BTN3A2 (butyrophilin subfamily 3 member A2)
- CA5BP1 (carbonic anhydrase 5B pseudogene 1)
- CBX5 (chromobox 5)
- CBX6 (chromobox 6)
- CCNA1 (cyclin A1)
- CCZ1 (CCZ1 vacuolar protein trafficking and biogenesis associated)
- CDK3 (cyclin dependent kinase 3)
- CEBPD (CCAAT enhancer binding protein delta)
- CEP63 (centrosomal protein 63)
- CUL5 (cullin 5)
- DEF6 (DEF6 guanine nucleotide exchange factor)
- DOLK (dolichol kinase)
- DPYSL2 (dihydropyrimidinase like 2)
- DYRK2 (dual specificity tyrosine phosphorylation regulated kinase 2)
- E2F4 (E2F transcription factor 4)
- ECE1 (endothelin converting enzyme 1)
- EGR2 (early growth response 2)
- EGR3 (early growth response 3)
- ELOB (elongin B)
- ENPP2 (ectonucleotide pyrophosphatase/phosphodiesterase 2)
- EPHB3 (EPH receptor B3)
- F11R (F11 receptor)
- FASTK (Fas activated serine/threonine kinase)
- FBXW7 (F-box and WD repeat domain containing 7)
- FEZ2 (fasciculation and elongation protein zeta 2)
- GABPB1-IT1 (GABPB1 intronic transcript)
- GCNT1 (glucosaminyl (N-acetyl) transferase 1)
- GPSM3 (G protein signaling modulator 3)
- GUSBP3 (GUSB pseudogene 3)
- H4C11 (H4 clustered histone 11)
- HGF (hepatocyte growth factor)
- HOMER1 (homer scaffold protein 1)
- ICAM1 (intercellular adhesion molecule 1)
- IDH3G (isocitrate dehydrogenase (NAD(+)) 3 non-catalytic subunit gamma)
- INTS1 (integrator complex subunit 1)
- KDM2A (lysine demethylase 2A)
- LILRB2 (leukocyte immunoglobulin like receptor B2)
- LMO4 (LIM domain only 4)
- LPP (LIM domain containing preferred translocation partner in lipoma)
- LRRFIP2 (LRR binding FLII interacting protein 2)
- MAFF (MAF bZIP transcription factor F)
- MAGT1 (magnesium transporter 1)
- MAPKBP1 (mitogen-activated protein kinase binding protein 1)
- MBD1 (methyl-CpG binding domain protein 1)
- MBOAT7 (membrane bound acylglycerophosphatidylinositol O-acyltransferase MBOAT7)
- MED18 (mediator complex subunit 18)
- MMP19 (matrix metallopeptidase 19)
- MPPE1 (metallophosphoesterase 1)
- MSH3 (mutS homolog 3)
- NFAT5 (nuclear factor of activated T cells 5)
- NFX1 (nuclear transcription factor, X-box binding 1)
- NMT1 (N-myristoyltransferase 1)
- ODF2 (outer dense fiber of sperm tails 2)
- PAQR6 (progestin and adipoQ receptor family member 6)
- PCM1 (pericentriolar material 1)
- PCNX1 (pecanex 1)
- PECAM1 (platelet and endothelial cell adhesion molecule 1)
- PIAS4 (protein inhibitor of activated STAT 4)
- PIK3CD (phosphatidylinositol-4,5-bisphosphate 3-kinase catalytic subunit delta)
- PLEKHO1 (pleckstrin homology domain containing O1)
- PNOC (prepronociceptin)
- PNPLA4 (patatin like domain 4, phospholipase and triacylglycerol lipase)
- PPP1R2 (protein phosphatase 1 regulatory inhibitor subunit 2)
- PRRC1 (proline rich coiled-coil 1)
- PRRC2C (proline rich coiled-coil 2C)
- PUS7L (pseudouridine synthase 7 like)
- RANBP10 (RAN binding protein 10)
- RLIG1 (RNA 5'-phosphate and 3'-OH ligase 1)
- RNF31 (ring finger protein 31)
- RPL37A (ribosomal protein L37a)
- SCAMP1 (secretory carrier membrane protein 1)
- SEC23IP (SEC23 interacting protein)
- SENP3 (SUMO specific peptidase 3)
- SGK1 (serum/glucocorticoid regulated kinase 1)
- SLC67A1-AS (SLC67A1 antisense RNA)
- TBL1X (transducin beta like 1 X-linked)
- TCAF1 (TRPM8 channel associated factor 1)
- TFCP2L1 (transcription factor CP2 like 1)
- TGIF2 (TGFB induced factor homeobox 2)
- TMED1 (transmembrane p24 trafficking protein 1)
- TRA (T cell receptor alpha locus)
- TRAPPC14 (trafficking protein particle complex subunit 14)
- TULP3 (TUB like protein 3)
- UBE2O (ubiquitin conjugating enzyme E2 O)
- URI1 (URI1 prefoldin like chaperone)
- USF2 (upstream transcription factor 2, c-fos interacting)
- VPS26C (VPS26 endosomal protein sorting factor C)
- WHR1 (winged helix repair factor 1)
- YIPF6 (Yip1 domain family member 6)
- ZNF337 (zinc finger protein 337)
- ZNF444 (zinc finger protein 444)
- ZNF552 (zinc finger protein 552)
- ZNF609 (zinc finger protein 609)

Decreased expression (98):
ABCA11P, ACAP2, ACVR1, ACVR2A, ADAM15, APOC4, ARB2A, B3GNT1, BBOF1, BPNT2, BTNL3, CATSPERZ, CD151, CD82, CENPQ, CEP70, CHAC1, CHRNA2, CLDN11, COQ4, CTSG, DAPP1, DDX46, DENND4A, DFFB,
DIXDC1, DNAJC11, ERCC6, ERO1A, FAF1, GDF9, GIMAP6, GMEB1, GPKOW, GPR27, GRM6, GSTA4, GTF2IRD1, HDAC4, HIVEP3, HYAL2, IL2RB, ILK, IRAK4, IRF9, KCTD20, LONRF3, MAGOHB, METRN, MLC1,
MLYCD, MNS1, MTERF4, MX2, NPIPB15, NR1H2, PDLIM2, PEX26, PFKFB3, PIGL, PRKAG1, PSRC1, PTGES2, RBM15B, RBM38, RBM47, RBMS3, RDH14, RELB, RPAP1, RPL23AP32, RWDD3, SARS2, SETMAR, SIRT6,
SLC10A1, SLC12A2, SNAP29, SPC25, SPI1, SPR, SPX, STAC, TBL1XR1, TCTN2, TGFB3, TMEM243, TRAPPC11, TTC13, TUBA3D, UBE2NL, UBIAD1, UGGT2, ZIM2, ZNF189, ZNF226, ZNF408, ZNF8
